Organism: Homo sapiens
Source: Harmonizome dataset CMAP Signatures of Differentially Expressed Genes for Small Molecules
Set type: small molecule perturbation
Association: gene-small molecule associations by differential expression of gene following small molecule perturbation
Measurement: gene expression by microarray

Increased expression (99):
ABCB6 ABCC6 ACVR1B ALDH6A1 AMFR ANAPC5 ARHGAP24 ARHGAP6 ARHGDIA ARHGEF16 ATP2A2 CALD1 CATSPERZ CCL2 CDC42 CES3 CFAP410 CHRNB3 CNTN1 COMMD4 CPED1 CYP2C9 DLG3 DNAH17 DOK5
EIF5A2 ETS2 FBXL15 FYB1 GDAP1 GPM6A GPSM3 GPX2 GTPBP4 HOOK1 HOXC10 IRF9 KCNJ5 KCNS1 KDM4C KIF1A KIF5C KMT5A KRIT1 KRT75 LAIR2 LPCAT4 MAGEA5P MET METTL16
MFAP3L MTUS1 NDUFB7 ODF2 OTUD4 P2RY6 PAPPA2 PATJ PDE4DIP PLK3 PMS2P3 PPP1R3D PTPN2 PTPN21 PTPRF RAB3B RAPGEF5 RASAL2 RIPK2 RNF122 RTN2 RUNX1 SCAMP1 SCRN3 SEMA4G
SHMT1 SLC10A1 SLC48A1 SLC5A1 SMC1A SOS1 SPATA31F2P SSH3 TAGLN3 TBC1D9B TLN2 TMEFF1 TNC TNFAIP1 TRA2A TRAF4 TSPAN31 TUBA4B UBE2H USP20 WBP4 ZBED4 ZNF529 ZNF79

Decreased expression (100):
- ACOT8 (acyl-CoA thioesterase 8)
- ADAM15 (ADAM metallopeptidase domain 15)
- AK5 (adenylate kinase 5)
- ANKEF1 (ankyrin repeat and EF-hand domain containing 1)
- AP5Z1 (adaptor related protein complex 5 subunit zeta 1)
- ARMC6 (armadillo repeat containing 6)
- BAHCC1 (BAH domain and coiled-coil containing 1)
- BDNF (brain derived neurotrophic factor)
- BRAF (B-Raf proto-oncogene, serine/threonine kinase)
- C1orf159 (chromosome 1 open reading frame 159)
- CALCOCO1 (calcium binding and coiled-coil domain 1)
- CASZ1 (castor zinc finger 1)
- CDC37L1 (cell division cycle 37 like 1, HSP90 cochaperone)
- CDC42EP1 (CDC42 effector protein 1)
- CDH7 (cadherin 7)
- CEP112 (centrosomal protein 112)
- CEP170B (centrosomal protein 170B)
- CFAP69 (cilia and flagella associated protein 69)
- CHAC1 (ChaC glutathione specific gamma-glutamylcyclotransferase 1)
- CLCN2 (chloride voltage-gated channel 2)
- CLN6 (CLN6 transmembrane ER protein)
- CNKSR1 (connector enhancer of kinase suppressor of Ras 1)
- CPEB1 (cytoplasmic polyadenylation element binding protein 1)
- CPSF7 (cleavage and polyadenylation specific factor 7)
- CXCL3 (C-X-C motif chemokine ligand 3)
- CYP17A1 (cytochrome P450 family 17 subfamily A member 1)
- DDIT3 (DNA damage inducible transcript 3)
- DDN (dendrin)
- DDX54 (DEAD-box helicase 54)
- DEAF1 (DEAF1 transcription factor)
- DET1 (DET1 partner of COP1 E3 ubiquitin ligase)
- DGCR11 (DiGeorge syndrome critical region gene 11)
- DUSP8 (dual specificity phosphatase 8)
- ENTPD5 (ectonucleoside triphosphate diphosphohydrolase 5)
- EPPK1 (epiplakin 1)
- F3 (coagulation factor III, tissue factor)
- FAAP100 (FA core complex associated protein 100)
- GINS4 (GINS complex subunit 4)
- H1-6 (H1.6 linker histone, cluster member)
- H2AC17 (H2A clustered histone 17)
- HIRA (histone cell cycle regulator)
- HIRIP3 (HIRA interacting protein 3)
- HMOX1 (heme oxygenase 1)
- HYAL3 (hyaluronidase 3)
- IL15RA (interleukin 15 receptor subunit alpha)
- ITPKC (inositol-trisphosphate 3-kinase C)
- KCNN4 (potassium calcium-activated channel subfamily N member 4)
- KCTD7 (potassium channel tetramerization domain containing 7)
- KRT15 (keratin 15)
- LRRK1 (leucine rich repeat kinase 1)
- MAP1S (microtubule associated protein 1S)
- MAST3 (microtubule associated serine/threonine kinase 3)
- MCOLN1 (mucolipin TRP cation channel 1)
- MMP9 (matrix metallopeptidase 9)
- MNX1 (motor neuron and pancreas homeobox 1)
- MOXD1 (monooxygenase DBH like 1)
- MUC3B (mucin 3B, cell surface associated)
- MUL1 (mitochondrial E3 ubiquitin protein ligase 1)
- MXRA8 (matrix remodeling associated 8)
- MYL5 (myosin light chain 5)
- MYO1D (myosin ID)
- NAGPA (N-acetylglucosamine-1-phosphodiester alpha-N-acetylglucosaminidase)
- NRSN2 (neurensin 2)
- OLFML2A (olfactomedin like 2A)
- PAQR6 (progestin and adipoQ receptor family member 6)
- PDGFD (platelet derived growth factor D)
- PLCB3 (phospholipase C beta 3)
- PPP1R26 (protein phosphatase 1 regulatory subunit 26)
- PRKAA2 (protein kinase AMP-activated catalytic subunit alpha 2)
- PRPH (peripherin)
- RAB27B (RAB27B, member RAS oncogene family)
- RASSF8 (Ras association domain family member 8)
- RBM38 (RNA binding motif protein 38)
- RNF126P1 (ring finger protein 126 pseudogene 1)
- ROBO3 (roundabout guidance receptor 3)
- RPAP1 (RNA polymerase II associated protein 1)
- RWDD3 (RWD domain containing 3)
- SH2D4A (SH2 domain containing 4A)
- SLC2A6 (solute carrier family 2 member 6)
- SMG9 (SMG9 nonsense mediated mRNA decay factor)
- SNPH (syntaphilin)
- SOX12 (SRY-box transcription factor 12)
- SPAG4 (sperm associated antigen 4)
- STEAP4 (STEAP4 metalloreductase)
- SUZ12P1 (SUZ12 pseudogene 1)
- TCTN2 (tectonic family member 2)
- TNNI3 (troponin I3, cardiac type)
- TNS2 (tensin 2)
- TOR4A (torsin family 4 member A)
- TRPM4 (transient receptor potential cation channel subfamily M member 4)
- TUBA3C (tubulin alpha 3c)
- UBQLN4 (ubiquilin 4)
- URGCP (upregulator of cell proliferation)
- USB1 (U6 snRNA biogenesis phosphodiesterase 1)
- WDR91 (WD repeat domain 91)
- XAB2 (XPA binding protein 2)
- ZNF23 (zinc finger protein 23)
- ZNF446 (zinc finger protein 446)
- ZNF528 (zinc finger protein 528)
- ZNF652 (zinc finger protein 652)

Set: cefotaxime-5830
